# Tyloxapol

Organism: Homo sapiens
Source: Enrichr library LINCS L1000 Chem Pert Consensus Sigs
Set type: genes differentially expressed after treatment with a drug or compound
Resource: https://maayanlab.cloud/sigcom-lincs/#/Download

Up-regulated or higher (247):
BHLHE41, KCTD14, MKNK1, WDR13, OLFM4, ALDH2, COMP, IGFBP5, CFD, SEL1L3, HNMT, RNH1, PLEKHB1, FHL2, TRIM29, DDIT4, FBXL7, HEPH, PLPP3, AZGP1, FZD5, MXRA5, PHIP, NDRG1, PUF60,
MYB, EFNB2, ID4, SH3BP4, CXCL10, NCOR2, PIK3IP1, LMBRD1, SCPEP1, MST1, COMT, ERBB2, SERPINB5, ADAMTS1, TRIM22, MSMO1, NIPSNAP2, DUSP4, PAN2, ITGAV, SOBP, VGLL4, MSLN, CLDN3, VCAM1,
PFN2, SMAD1, DYNC1LI2, LIMK2, DEFA5, TPD52L1, AGT, GNAS, LOXL1, MICALL1, PTPRN2, ACTN1, TOX3, UCHL1, GNA11, ELN, PDGFD, SC5D, TIMP1, CYB5R3, SEC31A, SGCB, BTG2, SH3YL1, KLK6,
ST14, TRIB3, SOCS1, CHN2, SLC46A3, CX3CL1, MAGED1, SUN1, AUTS2, TRAF3IP2, HSPA6, MVP, MYO1D, RFX5, MYRF, LGALS3BP, FKBP9, RABEP2, THBS2, XBP1, AKR1C2, TNFRSF10B, FGFR1, JCHAIN, LTF,
GOLM1, CFB, ARHGEF3, SMC1A, AKR1B10, SHTN1, EGR3, BTG1, EGR1, ALDH1A1, AKR1C3, CPE, COL14A1, DPYSL2, PDGFRL, UBQLN2, CD9, SLC12A2, PRSS8, LGR5, IRF9, MYH9, IGFBP2, CANT1, PDGFC,
CPSF1, SLC39A4, EFR3A, AQP1, CREB3L2, ACSL1, ARHGEF2, SOX9, AKR1C1, TMEM176B, GALNT7, DLK1, ASNS, EPHB3, CST3, CTBP2, SERPINA1, ACKR3, GRIA2, MAP7, LEF1, MAGI2, ANO1, EPHX1, ITGB4,
VOPP1, TPSB2, BHLHE40, CDH1, SORL1, LTBP2, MINK1, LAMC2, ANXA3, EXOC1, GPX2, TJP2, GALNT3, SCNN1A, HERPUD1, RBM47, TM4SF4, QPCT, ADGRG1, SERPINE2, GSTK1, TOB1, CALM3, COL11A1, RNF43,
DEFA6, ASPH, SPINT2, INSIG1, LTBP3, YME1L1, KRT19, CXCL14, ERGIC3, GPRC5B, PLXNB2, HGSNAT, PCP4, KRT14, NQO1, RPS4Y1, TGFBI, SOSTDC1, PHF20, VDR, DSG2, LYZ, ATP9A, TAX1BP3, TPP1,
POLR1C, KIF3B, DACH1, SRPX, MAF, SPINT1, CNOT4, CHL1, SMAD7, BAZ2B, IGF2R, AGR2, PKM, PECR, IKBKB, VTCN1, SELENOP, LGALS3, REG1A, TSC22D3, STC2, EPCAM, COL16A1, TPSAB1, APOD,
ANGPTL2, GSN, PLP2, COL9A2, WBP2, PDZRN3, TMEM131, PCK1, TNS3, NEBL, PFKL, OPLAH, HMOX1, MATN2, DDHD2, SCG5, ZFP36L2, COPS7A, ABAT, REG3A, PDGFRA, HMGN3

Down-regulated or lower (243):
ABCA1, ABHD6, ACTA1, ACTG2, ADGRG2, ADH1B, AIM2, AK1, ANXA6, AQP8, ARPC5L, ASF1B, ATAD2, AURKB, BCHE, BDNF, BEX3, BIRC5, BRIP1, BUB1, C1QA, CACYBP, CALCRL, CARD8, CASP10,
CASP2, CAV1, CAV2, CCNA2, CD38, CD48, CD96, CDC25A, CDC42, CDC42SE1, CDC6, CDC7, CEACAM7, CENPN, CITED2, CKM, CLCA4, CLEC2B, CMC2, CNIH4, COL6A3, CP, CPB2, CRABP1, CSK,
CSRP3, CST7, CTSS, CTSW, CTTN, CXCL12, CYTL1, DAPK1, DBF4, DEGS1, DEPDC1, DES, DKK1, DNAJC15, DNAJC9, DNMT3B, EDF1, EDN3, EIF5, EIF5A, ELK4, ELL2, EPB41L2, ERCC6L, EXOSC2,
FABP4, FABP5, FAM216A, FANCG, FBXW2, FSD1, FUS, GAL, GART, GINS1, GINS2, GINS4, GLO1, GNLY, GSTZ1, GTPBP8, GZMA, HAS2, HELLS, HERC5, HJURP, HNRNPH1, HNRNPL, HOPX, HPGD,
HPRT1, HSD17B6, HSPB8, HSPE1, ID3, IER3IP1, IFI16, IFITM2, IFRD2, IGF2BP3, ISG15, ITGB3, KIF20A, KIF23, KIFC1, KLHL41, KRT13, LDHA, LEFTY1, LMNB1, LOX, LPCAT1, MAGEA3, MARCO, MCM10,
MPO, MRPL17, MRPL52, MRPS16, MS4A12, MT1E, MT1M, MT2A, MTERF3, MUC4, MYBPC1, MYL1, NAP1L4, NCBP1, NCK1, NDUFA7, NFKBIB, NKG7, NNMT, NPM3, NR1H2, NRIP3, NUTF2, NVL, OIP5,
OLFM1, OPHN1, OSMR, P2RX5, P4HA1, PACSIN3, PAEP, PAGE4, PALMD, PAPSS2, PCLAF, PDE4B, PFDN6, PGC, PLAAT4, PLAC8, PLK1, PLN, PLP1, POLE2, POLE3, POLR3G, POSTN, POU5F1B, PPP3CB,
PRIM2, PRKX, PRMT1, PRR5L, PSMD5, PSMD6, PSMD8, PSMG1, PTP4A1, PUS7, RAB27A, RAD23B, RAP2C, REEP1, RFC2, RFWD3, RGS17, RGS4, RNASEH2A, RPAIN, RPP40, RRAS2, RRM2, RUVBL1, S100A2,
SACS, SAR1A, SCD5, SELENOW, SERPINB9, SET, SIVA1, SLC16A1, SLC1A1, SLC4A4, SPDL1, SPINK2, SPINK5, SRGN, STOM, TAF15, TBXA2R, TEAD1, TENT5C, TEX30, TFPI, TFPI2, TFRC, TGM2, TMED9,
TMEFF1, TMEM38B, TMPO, TNNC1, TOP2A, TOR1A, TTN, UBA6, UBE2A, UBE2C, UBE2S, UNG, USP13, WASF1, WDR76, WWTR1, ZNF586, ZWILCH
